GSE165560 0 V 1 CISPLATIN HUMAN
Homo sapiens, Enrichr library RummaGEO DrugPerturbations 2025

Study: GSE165560
Set type: genes differentially expressed after treatment with a drug or compound
Resource: https://rummageo.com/

Up-regulated or higher (1321):
ISG15, AMPD1, PPP1R27, SNRNP70, CSTF2T, ZNF689, MBD4, P4HB, RPS24, TP53INP2, ZNF830, PEA15, SMIM29, CYB5D1, LLPH, TSPYL1, SCAF1, METTL3, DUSP10, ELF3, OSER1, GEMIN4, WNT3, GCC1, ZFYVE19,
GPANK1, SS18L2, IRF1, CYB561A3, CELSR3, E2F2, MFSD11, ZYX, NUP210L, EMD, STMN1, OXLD1, NANOS1, FGF7, FBRS, BTG1, ZNF7, IER5L, AFG2B, GDI1, CCNT1, FAM43A, HARBI1, DHX30, RBM48,
SLC39A1, MAPK7, IL11, ERAL1, SLIT2, CMAS, ASL, EIF4G2, RHOV, AP3M2, E2F8, DPH3, SLC35E4, C11orf71, ARFGAP2, NCAPH2, WRAP53, EREG, PVR, TMEM201, ZDHHC6, C12orf57, PELI1, FEN1, SFT2D3,
SF3B2, IFIT2, LRP10, PIGP, ZBTB39, HDDC3, NXF1, FZD9, BCL6B, PPP1R15A, ASS1, CLN5, RRM2, IER2, AP4B1, C18orf32, CIMAP1B, KANSL2, LRRC8A, ZNF263, ZNF525, ARL4D, RASD1, HARS1, CARD6,
PELO, ZNF503, XAB2, DDX51, YBX3, C5orf34, TBP, PGRMC1, NR1D1, TYW2, TRIM28, PPP1R18, CTSL, SLC25A25, ADIPOR1, RIOK2, GPKOW, HLA-A, POLR1H, PSME2, MIB2, PCIF1, EMC6, TRAPPC5, ALG2,
MRPL44, DIABLO, RPLP1, RPS27L, FAM149B1, AMACR, ZNF394, FBXO22, B3GNT5, M6PR, YBX1, TNFRSF10B, TZMP1, GBX2, ACAD9, MIURF, ZBTB9, RELA, TRMU, TPRN, FBXO5, SRPRB, EGFL7, PA2G4, COMMD4,
WDR83OS, TRMT112, ZNF397, RNASEH1, TEX54, PRPF4, GPSM3, NOAZFP, TYRO3, FAM177B, APOLD1, THAP2, FASTKD5, CIMIP2A, DSPP, INTS5, BCDIN3D, EPM2AIP1, EMC3, NDUFB11, TOX4, GUSB, ZNF426, GAA, ELOB,
CST3, C6orf141, RAD51AP2, AP5M1, PSMC5, APBB3, MARS2, NSFL1C, ATP6V1F, ZBTB43, SNIP1, ENO3, TMEM138, GDF9, MSL1, TERF2IP, CRY2, CSNK2B, SACK1A, SMIM10L1, FOSL1, PSMA4, AKAP17A, CUL7, RNF167,
ABCD1, TMED3, PCGF1, ZNF197, BTBD18, DDX56, RNF25, RNPS1, BCAS2, PKDREJ, STOML2, NOP2, IRF7, TLNRD1, SDR39U1, APRT, FXR2, ZDHHC4, B2M, IFITM1, CHCHD2, HBEGF, SBDS, PSMC3IP, ZRSR2,
DHX38, HSF1, TOE1, POLR1E, ACYP1, MED9, ZNF79, RRP9, ZNF845, C19orf33, RPL36A, ZNF622, BAG6, ZSCAN29, LAGE3, GMCL2, ZNF335, AHSA1, JUN, MAN2A2, NCBP2AS2, ULBP3, DAXX, KPNA2, TONSL,
NOC2L, WDFY2, LOC112694756, TRMT2A, RPLP2, METTL18, DYNLL1, ZNF547, FAAP24, CEBPZ, MASTL, APEX2, PEX16, GNAS, MEPCE, PRMT5, PEX19, ZCCHC3, SDE2, MTRF1L, TCF19, ACTMAP, MAD2L1BP, SELENOH, ZNF688,
SFR1, WDR73, CCS, ATP6V0C, SLFN5, RBM34, ARPC5L, C3orf38, KHNYN, PNO1, NAA10, GLE1, ATP6V1D, RRAGA, ATG101, ZNF446, EMC7, TM2D3, PIK3R3, UTP3, RPL19, TBX3, ZNHIT2, TMEM147, EXOC7,
DCAF4L1, TMEM106C, GABARAPL1, ERV3-1, PRSS33, BSDC1, TWNK, POLD2, MYLIP, ZNF484, STIM1, DBR1, ARRDC1, PCBP1, PRDX5, HMBS, PIGA, SNU13, CTSV, AZIN2, CDK10, RXYLT1, ZNF3, PHYH, AREG,
MAD2L2, C8orf33, PLK2, POLR2K, SELENOK, NDUFB9, TMEM59, DNAAF1, RELT, HPDL, BAG5, NR2C2AP, HCFC1, PPP2R5B, TAF7, ZNF629, TMEM258, NOL6, HLA-C, RSPH4A, TPI1, ATP13A1, TRIB1, PSMB4, RNF138,
RPS6KB2, RBM22, FBXW5, EXOSC4, RFC5, NABP2, MANF, NENF, MRM1, TUBB3, IPO13, CISH, LRRC57, ERO1B, UFD1, RECQL4, MED10, ISG20, DDTL, DNPH1, SLC52A2, NGRN, CCNE1, CSRNP2, PCED1A,
FOSB, PSMD3, ODR4, TMEM115, DHDDS, APEH, PIGV, TUT1, DYNLT2, TUBGCP6, INAFM2, TENT5C, SF3B4, BCL10, TRAPPC14, TMC4, PDZD11, B4GALNT1, TSPAN8, NOP56, DYRK3, PDCD7, CCDC59, EFNB1, RPL30,
RPL15, ORC6, PLK3, ANKRA2, DDX28, CDC6, ADPRS, TMEM259, NDUFAF1, AKR7A2, RPL4, SPRYD4, DPM1, EIF4A2, EGLN3, RIC8A, GALE, MRPL17, RNF151, MPLKIP, BOLA1, COPE, TEX264, IRGQ, SELENOS,
CBR3, SPPL2A, DUSP6, TTC24, LRAT, KAT2A, NANS, SMIM15, FLAD1, ANAPC15, GALP, ZNF213, GRINA, GNB2, CSKMT, RPL18, WIZ, GNL2, SIAH1, UTP14A, FAAP20, WDR5B, CHPF2, MAMDC4, S100A9,
TMEM222, TPM2, S100A11, RET, VARS1, RNASEH2C, ATF5, TELO2, BBLN, TNFSF9, BMP2, EIF2B4, ERVK3-1, SP7, LTO1, COLEC11, PSMB6, RNF103, C1QTNF5, GRPEL1, HASPIN, TPBG, OGFR, FKBP8, SOX9,
NRM, FSCN3, BAMBI, HTATSF1, TOPORS, NOA1, PRAME, VAMP1, RPL28, OASL, MPDU1, CREM, AP4M1, PIDD1, CYB5R1, RPS10, PITHD1, TMED6, NPPC, DDX39B, TBCC, TIPIN, PKMYT1, GDF15, BYSL,
SELENOO, IQCC, PLEKHO2, ENY2, SHOX2, MAP1S, NEFH, FURIN, SECISBP2, NQO2, PHLDA1, FAM219B, PAF1, IL18R1, CHCHD4, GANC, PTRH2, DYNLT4, PLPP5, PPDPF, GPR3, SMG5, DDX11, UQCR10, CFAP119,
MRPS30, SCAND3, CFAP276, SNRNP27, CBLL1, PCYOX1L, CPT2, DRC9, NAA20, S100A13, SLC41A1, TRIM4, KICS2, RHNO1, PMAIP1, RPL8, CXCL3, ZNF543, TSC22D2, POLE3, GOSR2, HIRIP3, MSH4, GPR61, ADM,
ZKSCAN1, TUBA1C, AEN, MIF4GD, MEA1, CHMP2A, RPSA, ZFTA, RPL32, HUS1, MIS12, NRIP3, ATL1, EEF1D, BTG3, PSMC2, CFB, ELAC1, GPN2, SRP14, DPP7, FAM32A, FANCG, CLK3, GUCD1,
EIF1AD, KLLN, FAM120AOS, SLC9A1, BUD23, RABAC1, DDX24, HTRA2, SLC25A45, BCAM, PHB1, RPS17, POLE4, POLR2A, FSTL4, MSTO1, ZKSCAN5, C1orf50, MISP3, TRIM41, MRPS23, QTRT1, ATP5PD, HROB, CLTB,
RHBDD2, PLAUR, FBXL12, ALAS2, MEN1, PISD, MAGEA1, MISP, GPATCH3, YIF1A, UNKL, ADAM15, TRIM38, HLA-B, CSTF2, LSM3, XBP1, SLC38A1, LSM11, GTPBP3, FUNDC2, CASKIN2, LNP1, ACADVL, FKBP10,
LCMT2, CCDC51, RBM15B, GTPBP1, POLR1D, VKORC1, AIRIM, ARAP3, C21orf58, WHR1, CDK16, PREB, ZKSCAN2, KCTD11, MPC2, CCDC32, ADRM1, PGBD4, MCOLN1, ZFPL1, C1GALT1C1L, PRPF38B, CDH24, CDCA5, ZNF266,
LTBR, SDHAF4, BRIX1, SUPT7L, MARCKSL1, ZFAND2A, TMEM203, PPP1R10, WDR24, EIF6, COX5A, TAF1C, PSME3, SLC10A3, MRPL46, C11orf68, HOXC9, DALRD3, POLR2C, ALG1L2, LRRC41, RNF8, TAF13, TMEM208, SCAND1,
DVL2, FDXR, ALDOC, RETSAT, POLDIP2, GPATCH2L, SNAI1, TMED1, NFKBIB, GADD45B, SLC26A6, PSMD8, RNASEH2A, BPGM, H2AX, ZNF222, ANKRD42, UCK1, AK1, ZNF226, DGAT1, SP6, DIS3, EXOC3L1, ZXDB,
IMPDH1, ZNF449, UBL7, CHCHD7, ST7L, EXOC8, TAGLN2, FBXW9, NDUFA6, EIF3F, SLC25A3, ARRDC3, MFAP1, LAMA2, ETFB, FGFRL1, NOP9, SLC4A1AP, DAPL1, HELQ, TMEM116, RRP8, MRPS2, NDUFB6, FLNC,
CCP110, ARMH2, ING1, ELP5, GPATCH4, PCF11, TUBA4A, HCFC1R1, ZNFX1, MOGAT1, NEURL4, ILF2, SLC25A28, TMPPE, PALB2, TOR2A, H3-7, ORAI1, TRMT6, RPP25, MAGEA6, OXSM, ANKEF1, ZNF646, SDF2,
SLC75A1, CCDC174, PARP6, KLHL11, NGDN, ERI2, MRPS11, STARD5, GRPEL2, FAM53C, RPS5, TUBGCP4, CZIB, DNAJC30, ZNF142, CD59, PPY, RPS11, RPLP0, KIAA1191, C1orf122, FSD2, MAP1LC3B, SAP18, TRAF4,
ZNF761, TAF9, UBXN1, LYRM2, SRMS, LMAN2, SF3B5, ACTBL2, GID8, CENPL, UROD, MED18, LINS1, PNKP, LRRC14, NKRF, BRMS1L, EBNA1BP2, YJU2B, GADD45A, DUSP4, MCM10, CCDC9, RMDN3, FAU,
FOXO3B, GOLGA7, ARHGAP30, C11orf96, EIF3D, ASTE1, TIGD6, LTAP1, DNPEP, TRMT5, SPATA33, MOCS3, HCCS, ADRB2, POLR3D, EXO5, MRM3, GPS1, ESS2, HES4, SLC35G6, CASP3, GET3, ASDURF, OST4,
TIMP1, ARID5A, LPXN, ZNF24, HSPH1, MAPK8IP1, POLR1G, DSN1, BLVRB, MOGAT2, NAT8, ABTB2, ERN1, TTPAL, PEX6, VPS25, KDM6B, BCL11B, COQ6, MAP3K11, RNF183, TM2D2, POU3F1, ICAM2, TIMM8A,
CYCS, MED29, RASL11B, RPS4X, MBD1, CAMLG, ZNF200, KLHL21, DLST, EPN1, VMA12, DNAJB11, RNF113A, ZNF317, RSRP1, ZFYVE27, FBXO48, WDR74, SMCR8, NAPRT, SPATA31G1, POMZP3, LAS1L, AOC2, PROCA1,
TRAPPC4, ZCWPW1, DCXR, B3GNT9, WNK3, LMF2, CCDC200, DIMT1, TRIM13, HRNR, IPO4, MRPL49, EPOP, UQCRQ, TUBB4B, NAGK, TSPYL2, ZNF28, PRPS1L1, TSPAN3, IL23A, BRD1, CEBPA, EMC4, HMGN2,
TOR1B, AAR2, SF3A2, KTI12, HELZ2, ATP6V1G1, LONRF3, CCDC22, GSTP1, PSMD2, KDM2A, ZNF304, MORF4L2, ANKRD37, SYDE1, FLCN, DNAJC9, TMEM128, VCPKMT, TUBA4B, LYAR, SLC25A44, VARS2, MXRA8, TOB1,
CCT8, SLC6A8, MESD, ASRGL1, CCNL2, CHRNA5, MZT2B, TIMM10B, MICOS10-NBL1, ZUP1, SPRTN, BRD2, CDC37L1, PSMC6, EAF1, RABGGTB, NDUFAF3, INTS1, FIBCD1, RPS19, AIMP1, TUBB2A, IER5, KHDC4, LAP3,
RBM15, CDIPT, SLC25A21, MOCS2, ZSWIM1, RBM4, CSRNP1, PROB1, PITPNM1, OGFOD2, KCNK5, PSMB8, ENC1, GAPDH, AKT1S1, PRPF38A, IDH3A, POP7, MAFA, NKX3-1, ULBP2, DOLK, SRGN, MROH6, IGSF9,
UQCC4, SPTY2D1, CTU2, COXFA4, ELOA, SMG8, HGS, PSMB5, TUBG1, GSK3A, NUDT1, IMPDH2, ZSWIM8, GPR137, PSMC4, CKB, RHOD, PMPCA, HEY1, FASTKD4, C1orf74, CCDC127, FAN1, APBA3, ZNF669,
KLF4, WDR90, ATP6V1E1, ATG12, JOSD1, SPOUT1, TSEN54, PIGW, RHBDD3, SRRT, ZXDA, LRTM3, ZNF768, PHLDA2, UBE2A, GTF2B, ACIN1, MRPL32, CDC42EP1, ICMT, GINS4, USF1, CNOT3, RMI1, GNG5,
RRP7A, AUP1, BTG2, USP19, ZNF596, ZNF706, TP53I13, ZNF593, COQ10A, TEX30, NSMF, POLD4, TREX1, S1PR3, THOC6, TESK2, MRPL10, RMP24, ARFRP1, NOCT, RPS15, TMED9, ZWINT, SCAMP3, LDLR,
KIAA1143, ALG3, ESCO2, NSMCE3, GPS2, TMEM179B, USP17L7, RHOC, CENPQ, SIGMAR1, CENPM, NCDN, LGMN, TXNDC17, EXOSC2, COX6A1, TAX1BP3, PABIR3, PYCR2, PIM2, ANAPC11, LRWD1, SSR2, ADPRHL1, HAS3,
SELENOW, SHC1, PLIN2, C1orf162, TNFAIP8L2-SCNM1, WHAMM, TNFSF13, AAMP, FOXQ1, ATP5F1B, NEU3, BUD31, PSMC3, TIGAR, ZFAND5, SNX32, UBIAD1, NDUFAF4, ZNF436, MRPL40, ASPHD1, CITED2, PRDX2, TGOLN2, CCDC82,
CHPF, REXO2, RRP12, RNASE7, SPATA31H1, NHLH1, HEXIM1, ATG2A, CLBA1, DNTTIP2, TKFC, SLU7, CHERP, HAP1, TRIM52, FUT2, ZNF432, METTL25B, METTL13, PNN, PGAM4, PDXP, ZBTB6, FOXD1, EIF3I,
ZNF485, PJVK, IFI30, FARSA, EIF2B2, SCO2, ZNF441, TMSB15B, TP53RK, ZNF814, ATP5MG, CD2BP2, AOC3, CBX4, RSRC2, TSR2, UPP1, AP3S2, RBM14-RBM4, RSL1D1, ACD, RPUSD2, TAOK2, HINT1, PCDH9,
EIF1, UBFD1, PLRG1, EIF4A3, EOLA2, ATP6V0B, POLGARF, AMT, THAP10, RBM8A, FAM50A, CYB5D2, SRSF6, VPS18, NKIRAS2, TIFA, ZNF92, MAFF, DNAJC2, ZNF574, TTC23L, ATMIN, MRPL50, PPIE, MEIOC,
MAFB, FICD, OTUD3, GNL1, NOB1, EIF1B, TEX14, TCP1, TTC4, TRNT1, ADO, ARC, ZAR1L, DUS3L, MUTYH, GIMD1, CA2, ATRIP, TNF, FZD7, SLC10A1, PTGER4, NAA38, ZNF530, TSR1,
CABLES2, PES1, POLR3C, FBF1, KHDC1, SACK1H, CYB5R3, WDR53, EIF2S1, SLC25A39, NDOR1, CASP4, PTPMT1, PPIB, CDK2, KLC3, PITRM1, CUEDC2, POLR2J3, TNFRSF10D, TMEM214, NELFE, LY6K, ZNF558, FTSJ3,
SLC7A6OS, CDT1, DR1, KBTBD8, CLCF1, CHMP5, CCAR2, NDUFS3, ADPGK, RAET1G, KRT8, HAUS2, APOL2, DPPA4, DAPP1, DPEP2NB, RAET1L, NDUFC1, APOBEC2, CDK9, UNC119B, TUBA1B, MLLT11, ULK3, DDB2,
DNAJA4, DDX41, SLC26A3, RABL2B, SURF6, ARL6IP4, RPS16, PLEC, MOSPD1, PSMC1, HLA-E, YRDC, ABCF2, ZNF281, UBE2M, GPAA1, LRPAP1, GRWD1, RER1, NABP1, BLZF1, COPS8, PSMB3, ETV3, ID2,
INTS6, CIB1, RUSC1, TMBIM1, BRK1, TAF3, CLSPN, ERCC1, ATRAID, BCL2L11, RPL12, RNF40, NFE2L3, POLR1F, C9orf43, BSG, SLC35A4, SEC14L2, ENTR1, NFE2L1, EIF5, SERTAD1, IRF3, CCDC86, MRPS34,
NOLC1, ISG20L2, TRAPPC2L, SDCBP, TXLNA, FEM1C, H2AJ, PRNP, ADCK2, FBXL6, PEX12, RNF6, CLDND1, RBBP6, CDPF1, PEX5, RRP1B, USP38, LETM2, TFPI2, ZNF699

Down-regulated or lower (1335):
AAK1, AASS, ABCB7, ABCC1, ABCC4, ABCD3, ABCE1, ABHD2, ABI2, ABLIM1, ACACA, ACAP2, ACER3, ACLY, ACSL3, ACSL4, ACTN1, ACTR3, ADAM10, ADAM12, ADAM17, ADAM9, ADD3, ADGRA3, ADGRG6,
ADGRL2, ADH5, ADIPOR2, AFDN, AFG2A, AGFG1, AGK, AGL, AGO2, AGO3, AGPAT5, AGPS, AHCTF1, AHNAK, AJUBA, AK1, AKAP13, AKAP9, AKR1B10, AKT2, ALDH3A2, ALMS1, ALPK2, AMIGO2, AMMECR1,
AMOTL1, ANAPC1, ANAPC7, ANKIB1, ANKRD12, ANKRD17, ANKRD27, ANKRD28, ANKRD36B, ANKRD44, ANLN, ANO6, AP2B1, AP3B1, APAF1, APBB2, APOOL, APP, APPBP2, APPL1, AQR, ARB2A, AREG, ARF3, ARFGEF1,
ARFGEF2, ARFIP1, ARHGAP11A, ARHGAP12, ARHGAP18, ARHGAP21, ARHGAP35, ARHGEF10, ARHGEF12, ARHGEF28, ARHGEF7, ARID1B, ARID2, ARID4B, ARIH1, ARIH2, ARL13B, ARL6, ASB8, ASCC3, ASF1A, ASH1L, ASPH, ASPM, ASXL1,
ASXL2, ATF6, ATF7IP, ATG2B, ATG5, ATP11C, ATP13A3, ATP2B1, ATP2B4, ATP2C1, ATP6V1A, ATP6V1H, ATP7A, ATP9B, ATRX, ATXN3, AURKA, B4GALT5, BACE2, BASP1, BAZ1B, BAZ2B, BBX, BCAR3, BCAT1,
BDP1, BICC1, BIRC6, BIVM, BLTP1, BMP2K, BMPR1A, BMPR2, BNC2, BPTF, BRAF, BRCA1, BRD7, BRWD1, BRWD3, BTBD3, BTBD7, BTRC, C2CD5, C6orf89, CAB39, CABLES1, CACNA2D1, CACNB2, CACUL1,
CAMK2D, CAMSAP2, CANX, CAPRIN1, CAPZA2, CARD16, CARMIL1, CASK, CAV2, CBFB, CBX5, CC2D2A, CCDC47, CCDC50, CCDC6, CCDC88A, CCNB1, CCNY, CD109, CD2AP, CD44, CD46, CDC27, CDC42BPA, CDC42EP3,
CDC42SE2, CDCA7L, CDH2, CDK14, CDK19, CDK5RAP2, CDK6, CDKAL1, CDKN2C, CDYL2, CELF1, CENPE, CENPF, CENPI, CEP135, CEP170, CEP350, CEP57L1, CERS6, CERT1, CFAP44, CFAP73, CHD6, CHD7, CHD9,
CHKA, CHST11, CHST3, CKAP5, CLASP1, CLASP2, CLCN3, CLIC4, CLINT1, CLIP4, CLPB, CLTC, CMTM4, CNKSR3, CNN2, CNOT1, CNOT2, CNOT6, CNST, CNTN1, CNTNAP3, COG5, COL12A1, COL25A1, COL3A1,
COL4A1, COL4A4, COL4A5, COPB1, CORO2A, CPNE8, CPT1A, CREBBP, CRIM1, CSE1L, CSNK1G1, CSNK1G2, CSNK1G3, CSNK2A2, CTBP2, CTCF, CTDSPL2, CTPS2, CTSC, CUL1, CUL2, CUL3, CUL4B, CUL5, CXXC5,
CYP51A1, CYRIB, CYTH3, DAAM1, DAG1, DAND5, DARS1, DBT, DCAF1, DCAF16, DCAF6, DCBLD2, DCUN1D4, DDHD1, DDHD2, DDX17, DDX46, DEK, DENND11, DENND5A, DENND5B, DENND6A, DFFB, DGCR2, DGKD,
DGKH, DHCR24, DHDDS, DHX15, DHX32, DHX40, DIAPH3, DIP2B, DIXDC1, DLG1, DMD, DMXL1, DNAJB14, DNAJC11, DNAJC3, DNAJC6, DNM3, DOCK1, DOCK11, DOCK5, DOCK9, DPEP2, DPY19L1, DPY19L4, DPYD,
DPYSL2, DROSHA, DSG2, DST, DSTN, DSTYK, DYNC2H1, DYRK1A, DZIP3, ECT2, EDIL3, EEA1, EEIG2, EFEMP1, EFR3A, EGFR, EHMT1, EIF2AK2, EIF2AK3, EIF2AK4, EIF3H, EIF4B, EIF4G3, ELAPOR2, ELL2,
ELOVL5, ELP4, EMC1, EML4, ENAH, EPB41, EPB41L2, EPG5, EPHA3, EPHA7, EPN2, EPRS1, EPS15, ERBIN, ERO1A, ESYT2, EVA1A, EXOC2, EXOC4, EXOC5, EXOC6B, EYA4, EZR, FAF1, FAM168A,
FAM199X, FAM20B, FAR1, FAT1, FAT4, FBN1, FBN2, FBXL4, FBXO25, FBXW11, FER, FERMT2, FGF12, FGF13, FHIP1A, FIGN, FKBP5, FLG, FLNB, FLRT2, FMR1, FNBP1L, FNDC3A, FNDC3B, FNIP1,
FOCAD, FOXJ3, FOXK1, FOXK2, FOXP1, FRAS1, FRS2, FRYL, FSTL1, FUBP1, FUT8, FYCO1, FZD6, G3BP1, GALNT1, GALNT15, GALNT2, GAPVD1, GAS2L3, GATAD2A, GBE1, GCLM, GDNF, GFM1, GFPT1,
GIGYF2, GJA1, GK, GLG1, GLS2, GMCL1, GMPS, GNAL, GNAQ, GNB1, GNB4, GNG12, GNL3L, GNPTAB, GNS, GOLGA4, GOLGB1, GOLIM4, GOLPH3, GOPC, GPBP1, GPD2, GPR107, GRB10, GREB1L,
GREM1, GRIK5, GRK5, GSK3B, GSPT1, GTF2I, GULP1, H1-1, H1-5, H2BC4, H4C15, HACD2, HDAC7, HEATR5A, HECTD1, HEG1, HELZ, HERC1, HIBCH, HIF1A, HIPK2, HLTF, HMOX1, HNRNPA1, HNRNPA3,
HNRNPC, HNRNPD, HNRNPDL, HNRNPH3, HNRNPR, HOMER2, HOOK3, HS2ST1, HS6ST2, HS6ST3, HSD17B12, HSD17B4, HSD17B7, HSP90B1, HSPA4L, HYCC2, IARS2, ID3, IDE, IFI44L, IFT80, IGF1R, IGF2BP1, IGF2BP3, IGF2R,
IGFBP3, IKBIP, IL6ST, INO80, INO80D, INPP5A, IPO11, IPO5, IPO7, IPO8, IQGAP1, IQGAP2, IREB2, IRF2BP2, ITCH, ITGA11, ITGAV, ITGB1, ITGB8, ITPR1, ITPR2, ITPRID2, ITPRIPL2, ITSN1, ITSN2,
JADE1, JAK1, JMJD1C, KATNAL1, KATNBL1, KCNH8, KCTD12, KCTD20, KCTD3, KDM1A, KDM3B, KDM5A, KDM6A, KHDRBS1, KIAA0232, KIAA1549, KIF11, KIF13A, KIF14, KIF18A, KIF1B, KIF20B, KIF21A, KIF2A, KIF3B,
KIF4A, KIF5B, KIRREL1, KLF13, KLF7, KLHDC10, KLHL13, KLHL5, KMT2C, KMT2E, KMT5A, KMT5B, KNL1, KPNA1, KPNA3, KPNA4, KPNA6, KPNB1, KTN1, KYNU, LAMA4, LAMB1, LAMC1, LAMP2, LARP1,
LARP4, LARP4B, LARP7, LARS1, LASP1, LBR, LCLAT1, LCOR, LCORL, LDHD, LDLRAD4, LGR4, LHFPL2, LIMA1, LIMCH1, LIMS1, LIX1L, LMBR1, LMNB1, LMO7, LNPEP, LNX1, LONP2, LOX, LPCAT1,
LPGAT1, LPP, LRBA, LRIF1, LRP11, LRP12, LRP6, LRPPRC, LRRC8D, LSM14A, LTBP1, LUC7L2, LYSMD3, LYST, MACF1, MACO1, MAGT1, MALT1, MAMDC2, MAML2, MAN1A1, MAN2A1, MAP1B, MAP2K6, MAP3K14,
MAP3K2, MAP3K20, MAP3K3, MAP3K5, MAP4, MAP4K3, MAP4K4, MAP4K5, MAPK1, MAPK6, MAPK8, MAPKAPK2, MAPKAPK5, MAPRE1, MARCHF6, MARK3, MAVS, MBNL1, MBNL2, MBOAT2, MBTPS1, MCTP1, MCU, MDM4, MDN1,
MED12, MED13, MED13L, MEF2A, MEGF9, MEIS1, MELK, METTL15, METTL16, METTL8, MFF, MFN1, MGAT5, MIB1, MIER1, MIGA1, MIS18BP1, MITF, MKLN1, MKX, MLLT10, MMAB, MNAT1, MOB1A, MOB1B,
MOB4, MPG, MPV17L, MPZL1, MRE11, MRPS27, MRTFB, MSI2, MSRB3, MT1E, MTAP, MTDH, MTFR1, MTMR1, MTMR12, MTOR, MTR, MTREX, MYBL1, MYC, MYCBP2, MYO10, MYO1B, MYO1E, MYO9A,
MYOF, MYPN, N4BP2, NAA15, NACC2, NAP1L1, NASP, NBAS, NBEA, NBPF14, NCAPG2, NCAPH, NCK1, NCKAP1, NCOA2, NCOA3, NCOR1, NDC1, NDE1, NDFIP2, NDST1, NECTIN3, NEK6, NEK7, NELL2,
NEMF, NF1, NFAT5, NFIB, NHLRC2, NIBAN1, NIN, NIPBL, NIPSNAP2, NLN, NNT, NOL10, NOL9, NOTCH2, NPEPPS, NPNT, NPRL3, NPTN, NQO1, NR3C1, NR3C2, NREP, NRIP1, NSD1, NSD2,
NSD3, NT5C2, NTN4, NUAK1, NUCKS1, NUF2, NUP153, NUP155, NUP160, NUP205, NUP35, NUP37, NUP93, NUP98, NXN, NXPE3, NYAP2, ONECUT2, ORC4, OSBPL10, OSBPL3, OSBPL8, OSBPL9, OXCT1, P3H2,
PABPC4L, PACSIN2, PAFAH1B1, PAFAH1B2, PAFAH2, PALLD, PALM2AKAP2, PALS1, PALS2, PAN3, PAPOLA, PAPSS2, PARD3, PARP4, PARVA, PATJ, PAWR, PBRM1, PBX1, PCDHB16, PCGF3, PCGF5, PCM1, PCNP, PCNX1,
PDCD4, PDE3A, PDE3B, PDE4B, PDE4D, PDE5A, PDE7B, PDE8A, PDE8B, PDGFC, PDS5A, PDS5B, PDXK, PDZD8, PEX2, PFN2, PGAP1, PGRMC2, PHACTR2, PHC3, PHF14, PHF20, PHIP, PHKB, PHLDB1,
PHTF2, PIAS2, PICALM, PIEZO2, PIGK, PIGN, PIK3C2A, PIK3C3, PIK3CA, PIP4K2B, PIP5K1A, PJA2, PKN2, PKNOX1, PKP4, PLCB4, PLEKHA1, PLEKHA2, PLEKHA5, PLEKHA8, PLGRKT, PLOD2, PLS3, PLXDC2, PMEPA1,
PODXL, POGLUT3, POLK, POLR3B, POU2F1, PPFIA1, PPHLN1, PPIL1, PPIP5K2, PPM1H, PPM1L, PPP1CB, PPP1CC, PPP1R12A, PPP1R9B, PPP2R2B, PPP2R5E, PPP3CA, PPP4R1, PPP4R2, PPP4R3A, PPP6R3, PRELID2, PRG2, PRIM2,
PRKAA1, PRKACB, PRKAR2A, PRKCA, PRKCI, PRKD3, PRKDC, PROC, PRR11, PRRC1, PSAT1, PSD3, PSIP1, PSME4, PTBP2, PTBP3, PTEN, PTP4A2, PTPN13, PTPN4, PTPN9, PTPRJ, PTPRK, PUM1, PUM2,
PWP1, PXDN, PZP, QKI, QSER1, RAB10, RAB1A, RAB28, RAB2A, RAB30, RAB31, RAB33B, RAB6A, RAB8B, RABEP1, RAD17, RALA, RALB, RALGAPA1, RALGAPB, RAP1B, RAP1GAP2, RAP1GDS1, RAP2A, RAPGEF1,
RAPGEF6, RASA3, RASAL2, RASSF3, RASSF8, RB1, RBFOX2, RBL1, RBM25, RBM26, RBM27, RBM6, RBMS1, RBMS3, RBPJ, RC3H1, RC3H2, RCC2, RCOR1, RDX, REEP3, RELCH, REST, REV3L, RGS3,
RHOBTB1, RHOT1, RIC1, RICTOR, RIN2, RNF115, RNF121, RNF130, RNF170, RNF2, RNF216, RNF217, RNGTT, ROBO1, ROCK1, ROCK2, RPGRIP1L, RPS6KA2, RPS6KA3, RSF1, RSRC1, RSU1, RTKN2, RTN4, RTTN,
RYBP, RYK, SACM1L, SAMD11, SAMD12, SAMTOR, SBF2, SBNO1, SC5D, SCAF11, SCAF8, SCAI, SCN1A, SCN9A, SCRN1, SDC2, SEC22C, SEC23A, SEC23IP, SEC24A, SEL1L, SEL1L3, SEMA3C, SENP6, SEPTIN11,
SEPTIN2, SEPTIN7, SERBP1, SESTD1, SETD2, SETD3, SETD5, SF3B1, SF3B3, SFT2D2, SFXN1, SGMS1, SGMS2, SGTB, SH2D4A, SH3BP4, SH3BP5, SH3D19, SHLD2, SHOC2, SHROOM3, SHTN1, SIK2, SIK3, SIPA1L1,
SKA2, SKIC3, SKIL, SLC11A2, SLC16A7, SLC19A1, SLC22A3, SLC25A12, SLC25A13, SLC25A2, SLC25A24, SLC25A36, SLC26A2, SLC2A1, SLC30A9, SLC35F2, SLC35F5, SLC38A1, SLC39A10, SLC39A14, SLC44A1, SLC4A7, SLC71A1, SLC71A2, SLC7A11,
SLC7A2, SLC7A5, SLC7A6, SLC9A7, SLCO1C1, SLCO3A1, SLF1, SLMAP, SLTM, SMAD2, SMAD3, SMAD6, SMAD9, SMARCA1, SMARCA2, SMARCAD1, SMARCC1, SMC3, SMC4, SMC5, SMCHD1, SMIM14, SMURF2, SNCA, SND1,
SNTB2, SNX13, SNX14, SNX27, SNX4, SNX7, SNX9, SOCS5, SORL1, SORT1, SOS1, SOS2, SP3, SPAG9, SPATS2, SPECC1, SPEF2, SPIRE1, SPNS1, SPOPL, SPPL2A, SPTBN1, SPTLC2, SQLE, SRGAP1,
SRGAP2C, SS18, SSBP2, SSH2, SSX2IP, STAG2, STAM, STAM2, STAT5B, STAU2, STEEP1, STK24, STK38, STK39, STK4, STON2, STRN, STT3B, STX17, STXBP5, SUCLG2, SUN1, SUN2, SUZ12, SWAP70,
SYNCRIP, SYNE2, SYNJ2, SYNJ2BP, TAB2, TADA2A, TAFA2, TANC2, TAOK1, TAS2R10, TASOR, TAX1BP1, TBC1D16, TBC1D4, TBC1D5, TBK1, TBL1XR1, TC2N, TCEA1, TCERG1, TCF12, TEAD1, TECPR1, TENT4A, TENT4B,
TES, TET3, TFDP2, TGFBR2, THOC2, THRAP3, TIA1, TJP1, TLCD4, TLK1, TLK2, TLL1, TLN2, TM9SF2, TM9SF3, TM9SF4, TMEM123, TMEM131L, TMEM161B, TMEM181, TMEM245, TMEM267, TMEM65, TMOD3, TMPO,
TMPRSS15, TMTC1, TMTC2, TNFAIP8, TNFRSF11B, TNPO1, TNPO3, TNRC6A, TNRC6B, TNS3, TOP1, TOP2A, TOP2B, TP53BP1, TPD52, TPM4, TPP2, TPX2, TRABD2A, TRAF3, TRAK2, TRAM1, TRAM2, TRAPPC10, TRAPPC8,
TRIM16, TRIM2, TRIM33, TRIM37, TRIM44, TRIO, TRIP12, TRPS1, TRRAP, TSPAN12, TTC14, TTC17, TTC21B, TTC27, TTC39C, TTK, TTLL7, TUBGCP3, TULP4, TWSG1, TXNDC11, U2SURP, UACA, UBA2, UBA6,
UBAC2, UBE2E1, UBE2G1, UBE2H, UBE2K, UBE2R2, UBE2V2, UBE2W, UBE3A, UBE3C, UBL3, UBLCP1, UBN2, UBR1, UBR2, UBR3, UBR5, UBTD2, UBXN7, UGGT1, UGGT2, UGT8, UHRF2, UIMC1, UNC13B,
UPF2, URI1, USF3, USO1, USP12, USP15, USP22, USP24, USP25, USP32, USP33, USP34, USP40, USP47, USP48, USP9X, UTP20, UTRN, VANGL1, VAPA, VEZF1, VGLL3, VGLL4, VIRMA, VIT,
VKORC1L1, VLDLR, VPS13A, VPS13C, VPS13D, VPS50, VPS8, VTA1, VTI1A, VWA8, WAC, WAPL, WARS2, WASHC4, WBP1L, WDFY1, WDFY3, WDR11, WDR19, WDR33, WDR35, WDR41, WDR43, WDR45B, WDR70,
WIPF1, WNK1, WNT5A, WNT7B, WWC1, WWC2, WWTR1, XIAP, XPO1, XPO4, XPO6, XPO7, XPOT, XPR1, XRCC5, XRN1, YAP1, YEATS2, YES1, YTHDC2, YWHAZ, YY1, ZBTB20, ZBTB37, ZBTB38,
ZBTB44, ZBTB8A, ZC3H11A, ZCCHC14, ZCCHC2, ZDHHC17, ZDHHC2, ZDHHC20, ZDHHC21, ZEB1, ZFAND6, ZFAT, ZFP91, ZFX, ZFYVE16, ZMAT3, ZMYM2, ZMYM4, ZMYND11, ZMYND8, ZNF148, ZNF277, ZNF292, ZNF33B, ZNF407,
ZNF462, ZNF521, ZNF532, ZNF644, ZNF652, ZNF678, ZNF704, ZNRF1, ZWILCH, ZZZ3
